Organism: Homo sapiens
Source: Harmonizome dataset LINCS L1000 CMAP Signatures of Differentially Expressed Genes for Small Molecules
Set type: small molecule perturbation
Association: gene-small molecule associations by differential expression of gene following small molecule perturbation
Measurement: gene expression by L1000 assay

Increased expression (74):
S100A9, IARS1, NAMPT, ABHD6, CTSZ, PSAP, S100P, TNFAIP3, CHI3L1, LY6D, GDF15, CLC, AREG, MPO, SERPINB5, NMU, CSTA, TFAP2A, KLF6, SOD2, MBNL2, SLC25A14, CD47, ITM2A, PCP4,
ZFAND5, TRBC1, LXN, TBC1D31, SELL, MAP7, SEL1L3, S100A12, SPINK2, CHAC1, S100A7, IFITM1, NFKBIA, STC2, IFITM3, EREG, FTH1, PLIN3, CREG1, PERP, ANXA1, SAT1, 1060P11.3, KYNU, TMEM176B,
TNFRSF11B, RGS2, ZNF91, MKNK2, ASNS, RARRES1, DDIT4, SORD, SERPINB1, UBE2L6, NRN1, S100A8, PDLIM1, CXCL8, SERPINE2, LCN2, MET, CHI3L2, DUSP1, IFITM2, SLC38A1, COTL1, CYBA, LMO2

Decreased expression (34):
ADGRL2 ADH1B ASPN CADM1 CDC25A COL10A1 COL11A1 DPT FBXL12 GAB2 GRWD1 HNMT IGF1 LPAR6 LRIG1 MECOM MFAP5 MSLN MX2 NAT1 NCAPD2 NID1 PAF1 PEG10 PLA2G4A
PLEKHM1 PLLP PMM2 RRS1 SNX7 SPINK1 SPON1 TENT4A TWIST1

Gene set: BRD-K33882852_-666_MCF7_6.0_h_10.0_um
